Silenced gene: CCDC117
Species: Homo sapiens
Database: CM4AI KOLF21J CRISPRi Gene Perturbation Atlas, Harmonizome

Up-regulated genes (256):
MRPS12, CLIC1, SLC38A8, RPS6KC1, ENTHD1, RBBP8NL, CHRND, TSPO2, RASA4B, NUP62CL, KCNK3, UGT2B15, PAQR4, EPHA10, SEC61G, SLX1A, ZWILCH, ZNF620, SIAH3, TEX13C, IFNK, FAM228A, GP5, ERFE, CREB1,
DENND2A, CXXC4, LBHD1, SLC17A6, APOBEC3H, GJA9, KLHL31, LOC112694756, SMIM40, TNFAIP6, CYTH3, SNTN, NFKBIZ, PCDHGA8, EDN3, ADRA1B, PAX2, LGALS2, IRX5, LOC122539214, CELF6, CPHXL, FABP9, C3orf52, LRCH1,
CEP295NL, PRH2, MAGEA12, ITFG1, EVPL, MGAM2, TGM4, TOPAZ1, ELANE, H2BC3, TMEM127, STX17, DIO1, IER5L, UBXN10, ACOT1, CLDN24, AP3D1, ARL13A, DHFR2, GATA3, AS3MT, TRPM1, TMOD4, JAML,
SERPINB4, PNMA6F, BBS4, ZKSCAN5, LRRN4CL, TYR, HES2, WDR87, UGP2, SLC5A1, PRG2, ZNF878, ZNF846, ELK3, LOC124903233, CFAP141, TPBGL, ODAPH, NOP14, PRND, SPEGNB, CRIP1, UCP3, MS4A4A, ETV7,
FCGBP, PI16, CEACAM8, TK1, LYL1, MAGEH1, SYNC, DEAF1, DNAAF6, RCL1, MYOM3, GJB6, GCSAM, ZNF419, CLEC17A, KHDC3L, ZFP57, CPLX1, RALBP1, DQX1, VCX3B, S100Z, BMP8B, MAST1, NEFH,
WASF1, CHRD, ZAR1L, CLEC4G, OR13G1, MEX3D, POTEJ, CLEC19A, ROBO4, SSUH2, CCDC144A, MAB21L1, DBX2, CAPN9, KIF5C, TTR, FCER1A, PENK, FGF16, RGPD3, LRRC53, GDF6, EEF1G, HTR4, MS4A4E,
TLR8, ABCG5, ADGRG1, ARL14EPL, CYP4F12, MLC1, CBX5, SFTPB, MAP1LC3C, ALDH3B1, GLYATL1, TNFSF10, SLAMF6, OR2AG1, MIIP, P2RX7, H3C13, DIO3, OGFOD2, CD19, TBC1D26, PSCA, ZBED8L, NLRP10, DYSF,
LTF, NPPC, MAGEA2, SKA2, GRAMD2B, DERPC, FAM177B, NPRL2, TIE1, LAMP3, DRC5, TRAPPC2B, KCTD4, PEBP4, GLB1L3, SLC38A3, GOLGA4, TIGIT, OR2J2, PNMA6E, ALOX15, MORC1, NPY2R, ZNF10, PXT1,
SLX1B, ADTRP, H2BC21, APPL1, IL40, PIH1D2, FOSB, MSANTD1, ASB8, DNASE2B, CLEC5A, RGCC, ABLIM2, ADGRD2, TAS2R13, TMPRSS11E, AQP7, ADAM2, IL5RA, ADAT3, HCRTR2, TDRD9, DISP1, CRB1, CHRNA10,
KRTAP12-1, GCOM1, SBSN, KCNA6, C1QTNF2, ST6GALNAC1, DKK2, HHIPL1, SLC5A2, CLDN16, HSPG2, IFI6, TRIM50, LY6H, LYPD3, RCAN2, ZNF132, CA9, SPDYE2B, NANOS2, NUP62, CLDN14, ZNF395, AMPH, ESCO1,
CLNK, SLC45A2, POU3F2, PCDHGA2, FGF8, CSAG1
